CPC006 HT115 6H-nsc 95397-10.0
Homo sapiens, Enrichr library LINCS L1000 Chem Pert

Set type: genes differentially expressed after treatment with a drug or compound
Resource: https://clue.io/

Up-regulated or higher (129):
NOC2L CHN2 APBB2 RAB11B CCR3 AP1S1 PODXL COL4A3 ZNF443 NQO2 SLC38A7 CTRB2 SLC30A10 CLN3 PLSCR2 CDHR1 RGS5 PRX MBNL2 DTL CDC42EP4 APOOL ADM LOC100170939 ZNF821
PPP1R14B RPL18 SLC22A1 PLS3 PMS2P3 FGA RREB1 BCAT1 PLSCR4 SERPINB3 EP300 SPINK2 SRPK3 CHIC2 DUSP3 SSTR3 RFPL2 ABHD2 CAPZB TMEM258 ABCC5 RFX1 PLOD2 SNAPC3 SYNGR3
ALMS1 SLC29A1 RPAP1 CASKIN2 CHP2 IFNW1 BBX SERPINB13 ASGR2 AMZ2 RNASEH2A PLXDC1 SLC17A2 SRGN SLC38A6 PLXNA1 MAP2K3 CD7 APEH SQLE NPEPL1 ALDOB DHRS12 PAIP1 AASS
PPP1R17 PLP1 CEP97 ANKRD12 BRD4 AQP7 AMT EDA2R GADD45B CARD10 VCAN CALML5 ABCA1 SLC3A2 PLXNB1 B4GALT1 ERGIC3 SLC22A5 ERC2 METTL4 ATP2C1 CLCNKB BCLAF1 CDK17 MTERF3
BMAL1 RIMS2 KCND3 PTK2B POLR3F ACTB ERLIN1 CRB1 TCF7 BNC2 AMDHD2 CDK13 SPN COMMD8 C2orf68 RPA1 IFNA2 CD81 B3GALT1 SOD2 CYP3A43 LAMC3 DNAH9 REEP4 KANSL1L
RPL31 SRC SPPL2B SIKE1

Down-regulated or lower (72):
- ADAMTS7 (ADAM metallopeptidase with thrombospondin type 1 motif 7)
- ADGRL4 (adhesion G protein-coupled receptor L4)
- AGRN (agrin)
- ATP5PD (ATP synthase peripheral stalk subunit d)
- ATP8B2 (ATPase phospholipid transporting 8B2)
- ATXN10 (ataxin 10)
- BTF3P11 (basic transcription factor 3 pseudogene 11)
- CALU (calumenin)
- CCDC181 (coiled-coil domain containing 181)
- CCDC30 (coiled-coil domain containing 30)
- CCDC85B (coiled-coil domain containing 85B)
- CCKBR (cholecystokinin B receptor)
- CEP76 (centrosomal protein 76)
- COCH (cochlin)
- COPS8 (COP9 signalosome subunit 8)
- CPNE6 (copine 6)
- CPOX (coproporphyrinogen oxidase)
- CTSD (cathepsin D)
- CXCL2 (C-X-C motif chemokine ligand 2)
- CYP4A11 (cytochrome P450 family 4 subfamily A member 11)
- DHX38 (DEAH-box helicase 38)
- DICER1 (dicer 1, ribonuclease III)
- DNMT1 (DNA methyltransferase 1)
- DUSP6 (dual specificity phosphatase 6)
- FAH (fumarylacetoacetate hydrolase)
- GDPD5 (glycerophosphodiester phosphodiesterase domain containing 5)
- GPD2 (glycerol-3-phosphate dehydrogenase 2)
- HOXD10 (homeobox D10)
- IDUA (alpha-L-iduronidase)
- IFI44L (interferon induced protein 44 like)
- IFT81 (intraflagellar transport 81)
- IGF2BP2 (insulin like growth factor 2 mRNA binding protein 2)
- INTS9 (integrator complex subunit 9)
- JAK3 (Janus kinase 3)
- KCNK15 (potassium two pore domain channel subfamily K member 15)
- KCNN4 (potassium calcium-activated channel subfamily N member 4)
- KIF5C (kinesin family member 5C)
- KLK3 (kallikrein related peptidase 3)
- LAMP2 (lysosome associated membrane protein 2)
- LHFPL6 (LHFPL tetraspan subfamily member 6)
- LMX1B (LIM homeobox transcription factor 1 beta)
- MRPL24 (mitochondrial ribosomal protein L24)
- NPAS1 (neuronal PAS domain protein 1)
- NPY (neuropeptide Y)
- NRF1 (nuclear respiratory factor 1)
- PHKA1 (phosphorylase kinase regulatory subunit alpha 1)
- POLR1HASP (POLR1H antisense, pseudogene)
- RPIA (ribose 5-phosphate isomerase A)
- RPP38 (ribonuclease P/MRP subunit p38)
- SFRP1 (secreted frizzled related protein 1)
- TAF1D (TATA-box binding protein associated factor, RNA polymerase I subunit D)
- TJAP1 (tight junction associated protein 1)
- ZC3H7B (zinc finger CCCH-type containing 7B)
- ZNF407 (zinc finger protein 407)
- ZNF783 (zinc finger protein 783)
- ZNF787 (zinc finger protein 787)
- ZNF79 (zinc finger protein 79)
- ZNF839 (zinc finger protein 839)
- ZNF84 (zinc finger protein 84)
- ZNF93 (zinc finger protein 93)
- ZNHIT1 (zinc finger HIT-type containing 1)
- ZNHIT2 (zinc finger HIT-type containing 2)
- ZNHIT3 (zinc finger HIT-type containing 3)
- ZNHIT6 (zinc finger HIT-type containing 6)
- ZNRF4 (zinc and ring finger 4)
- ZP2 (zona pellucida glycoprotein 2)
- ZPBP (zona pellucida binding protein)
- ZRSR2 (zinc finger CCCH-type, RNA binding motif and serine/arginine rich 2)
- ZSCAN12 (zinc finger and SCAN domain containing 12)
- ZSCAN16 (zinc finger and SCAN domain containing 16)
- ZYX (zyxin)
- ZZEF1 (zinc finger ZZ-type and EF-hand domain containing 1)
